CREBBP (DataSet_03_055)
Homo sapiens, KnockTF

Method: differential expression after knockdown or knockout of a transcription factor or cofactor; direction is not given

Most changed genes, in the source's order (500):
PCDHB16, AGR3, CDH18, BST2, NCKAP5, PSENEN, SOD2, IFI6, HAPLN1, KCNE4, CRISPLD1, PRRG1, TFF3, ADAM2, BAX, UBE2L6, CTSD, CLIC3, FSIP1, CMPK2, AGL, CFL2, NAP1L2, MLLT11, ELOVL4,
FREM2, SLC16A14, ZNF468, HES4, ZNF738, GPR137C, LOC728819, S100P, TAF1D, ID1, GNB2, STRADB, CHAC2, SERPINA5, TIMP3, SERPINA3, ZG16B, CHUK, RRP15, PDZD8, DNAJC17, RAI14, NCEH1, BCAS1, KLHL13,
WIPI1, SLC39A7, PPP4C, TET1, EPDR1, HACE1, MAP4K3, SLK, MALAT1, ISOC2, PLD3, BSG, ENC1, RRAGD, SHPRH, SYTL1, EPHA7, LAMB1, OSTM1, OTUD6B, ELAPOR1, KIF22, TXNIP, FKBP1B, ARMCX2,
ARRDC3, NCKAP1, CRY1, ABCB10, AP1S1, STXBP5, BPGM, KBTBD7, RFXAP, CRIP2, FZD7, PCGEM1, AKR1C3, RNF11, CLDN3, SLC1A5, TPRA1, LBR, BRD2, CHAC1, STT3A, PLEC, IGFBP2, ASCL1, INHBB,
LGALS3BP, CFAP263, TFF1, ARHGEF3, PGBD1, CXCR4, WNT2B, GNPDA2, PCDHB14, KLHL15, GPR37, IGF1R, NUBPL, BTBD3, SCUBE2, EAF1, UBE2S, APOD, UBE2M, HSPA4L, BDKRB2, MANSC1, ATP7B, PPIB, CYP1A1,
SERHL2, NECTIN4, NIPSNAP3A, FNBP1L, ARHGEF16, PPID, PIGW, SACS, LY6E, PROS1, PHGDH, NELL2, RIT1, DUSP4, HSD17B6, SETD1A, SLC6A9, EVL, PFKL, ASPSCR1, PPM1B, ARL15, FKBP10, GPRASP3, TMEM87B,
ST6GALNAC2, SLC25A21, WASHC4, PRKAR2B, TMEM68, RBM24, RPS6KC1, YPEL3, CLSTN3, CCPG1, ZNF260, ZBTB41, ACADM, TMEM123, DDX11, KLHL5, PRMT3, GCLM, TMEM170B, SEC24B, ZNF45, MRPL19, SDC1, MIR34A, BANF1,
KLK11, UBP1, ANXA3, SOCS6, EXOC8, EIF4EBP1, RLIG1, PCDH7, ATP2A3, STK39, EGR2, MACC1, ATG4C, UBN1, RNFT1, PCDHB8, C6orf141, MBIP, EID2B, KDM2B, ARPC4, COCH, TSPAN6, SELENOO, ZNF623,
MALT1, PRRT2, SNX14, SGSM2, ATG4A, ATAD1, BNIP2, CCNYL1, ERI3, GMCL1, ARL6IP1, FUS, LRRC8A, HCFC2, N4BP3, POLR1G, EIF5A2, VASP, ZNF329, PPP1R15B, ANKRD46, ZNF559, HOXA1, BLNK, PLS1,
GHR, NAA50, LRRC4C, ALDH16A1, PRDX5, ABHD3, FOXD1, PUS7, TATDN3, ZNF682, NR3C2, IFIT1, AGPAT2, NUPR1, C4orf46, SHCBP1, SLC3A2, EIF4G1, RBM4, FHL1, SPIN4, RINT1, SAXO6, CCDC106, C9orf50,
VPS4B, C6orf62, COL7A1, STAM, EOLA2, MUC1, KLHL7, NPY5R, NDUFA5, PSMB8, PM20D2, KLHL2, ACVR1, NKAP, ARMCX1, SERTAD3, LAMP2, LMTK3, LOC100190986, ANKRD13C, CDC37, COMMD2, MATCAP2, EIF5A, GOLGA2,
KIAA1586, GORAB, KBTBD8, RWDD4, TMEM160, SCOC, ZNF2, SLC1A1, ENPEP, SASH3, RAB33B, AP2S1, YAP1, ALDH3B2, CNNM3, RBM12, POLD1, CCL22, IFI27, GEMIN5, SLC16A2, FOXA1, PMVK, EIF4E3, ACSL1,
UMODL1-AS1, CAPN8, NFKBIZ, FKBP2, KPNA5, SPDYE2, IFTAP, S100A14, XK, CBLL1, HSF2, NME3, RHPN1, MIRLET7D, DNM3, PTGES2, C9orf78, ANKRD36B, ANP32E, CALCR, RHOV, PAQR7, BIK, PRPS2, SOCS5,
DIAPH2, ATP2C1, SPAST, QPCT, DPH3, SRSF6, IL17D, MUCL1, RAB11FIP2, SLC27A6, STARD10, PLAA, NAGK, LNPK, CHSY1, IMPA1, CD36, GFPT1, SAMTOR, CPA6, C1D, GNG10, TCF25, DOCK8-AS1, PRTFDC1,
RAMP1, JUND, PSMC3, ACOT7, CDK5RAP3, IER3, GPS1, SEC23A, PAK6, TMEM141, DBR1, PPIP5K2, UBQLN2, RAB23, EPS15, LENG1, RAB5C, ADAMTS19, GNB1, SGMS2, HSF2BP, NKIRAS1, GAA, ITGAV, TDG,
USP45, ZNF571, FBXO11, EEF1A2, CUEDC1, POLR3F, SRRM2, UBE2Q2, COX11, ZNF703, BBS7, UBR1, MORC3, ZHX1, BRMS1L, TBL1X, GLCE, VAMP5, PET117, MFSD6, WASF3, TBCCD1, TSEN2, TNFRSF12A, CTSK,
MGC16275, PPIL4, FGF13, RASD1, PHTF1, HLA-B, PDSS2, CYP2C8, ASAP2, WDR20, GLMN, MRPL54, RORC, ZNF30, KLHDC3, KCNJ3, PLIN4, UNC5C, C2orf15, ITM2A, CAPG, NECTIN2, LYSMD2, CLPTM1, TGFBI,
PPP2R1A, FUT9, SLC25A43, SEC24D, FOLR1, THOC6, HDX, FAM8A1, FBXL5, GPR27, CXXC5, ANKRD13D, RAMP3, ALG6, TRAPPC6B, HOMER1, ZFAND2B, MBOAT1, TMEM69, NTNG2, DHX29, MTR, DTX3L, PDK2, SCGN,
DCK, PDPK1, PRPF6, RNMT, C9orf152, ARHGAP36, FANK1, UHMK1, TRMT61B, LOC646214, KCNN4, SOX11, ZNF227, SGTB, MMP13, POLD4, BCL7C, FDXR, UBA2, RANGAP1, BIRC6, SPINK4, THOP1, SELENBP1, SRD5A1,
DDX55, RAC3, DNAJB6, HMGN4, ZNF692, ZNF25, SYDE2, PMAIP1, MICALL1, REV3L, DHPS, KRT19, COPE, DPY19L3, IL4R, CNOT6, SNORA72, SMAD1, RLIM, SLC37A3, BBS10, ELF5, ZNF432, C3orf38, MAP4K4
